# Ethoxzolamide

Organism: Homo sapiens
Source: Harmonizome dataset DeepCoverMOA Drug Mechanisms of Action
Set type: drug perturbation
Association: gene-small molecule associations by differential expression of gene following small molecule perturbation
Measurement: protein expression by mass spectrometry

1,3-Benzothiazole substituted a sulfonamide and an ethoxy group at positions 2 and 6, respectively. A carbonic anhydrase inhibitor, it has been used in the treatment of glaucoma, and as a diuretic. (Chemical Entities of Biological Interest Ontology, CHEBI_101096)

High expression (99):
- OSGIN1 (oxidative stress induced growth inhibitor 1)
- CYP4F11 (cytochrome P450 family 4 subfamily F member 11)
- FTL (ferritin light chain)
- HMOX1 (heme oxygenase 1)
- SRXN1 (sulfiredoxin 1)
- DSCAM (DS cell adhesion molecule)
- GCLC (glutamate-cysteine ligase catalytic subunit)
- NFE2L2 (NFE2 like bZIP transcription factor 2)
- SLC7A11 (solute carrier family 7 member 11)
- GCLM (glutamate-cysteine ligase modifier subunit)
- CHAC1 (ChaC glutathione specific gamma-glutamylcyclotransferase 1)
- NQO1 (NAD(P)H quinone dehydrogenase 1)
- ABCB6 (ATP binding cassette subfamily B member 6 (LAN blood group))
- RMDN2 (regulator of microtubule dynamics 2)
- GPC1 (glypican 1)
- TXNRD1 (thioredoxin reductase 1)
- AKR1C2 (aldo-keto reductase family 1 member C2)
- TRIM16 (tripartite motif containing 16)
- RAP1GAP (RAP1 GTPase activating protein)
- ABHD4 (abhydrolase domain containing 4, N-acyl phospholipase B)
- HKDC1 (hexokinase domain containing 1)
- ZNF543 (zinc finger protein 543)
- CTSV (cathepsin V)
- UGDH (UDP-glucose 6-dehydrogenase)
- GULP1 (GULP PTB domain containing engulfment adaptor 1)
- PIR (pirin)
- GSR (glutathione-disulfide reductase)
- ABCC2 (ATP binding cassette subfamily C member 2)
- ALAS1 (5'-aminolevulinate synthase 1)
- DCAF12 (DDB1 and CUL4 associated factor 12)
- NDEL1 (nudE neurodevelopment protein 1 like 1)
- RPL26 (ribosomal protein L26)
- FLNB (filamin B)
- SQSTM1 (sequestosome 1)
- B2M (beta-2-microglobulin)
- DNAJB4 (DnaJ heat shock protein family (Hsp40) member B4)
- PREX1 (phosphatidylinositol-3,4,5-trisphosphate dependent Rac exchange factor 1)
- G6PD (glucose-6-phosphate dehydrogenase)
- ME1 (malic enzyme 1)
- DUSP5 (dual specificity phosphatase 5)
- ASF1A (anti-silencing function 1A histone chaperone)
- CA8 (carbonic anhydrase 8 (inactive))
- ALDH3A2 (aldehyde dehydrogenase 3 family member A2)
- MAP2 (microtubule associated protein 2)
- HECW1 (HECT, C2 and WW domain containing E3 ubiquitin protein ligase 1)
- CCDC138 (coiled-coil domain containing 138)
- HTATIP2 (HIV-1 Tat interactive protein 2)
- IFRD1 (interferon related developmental regulator 1)
- FBXO30 (F-box protein 30)
- NUMBL (NUMB like endocytic adaptor protein)
- FTH1 (ferritin heavy chain 1)
- CBR3 (carbonyl reductase 3)
- USP43 (ubiquitin specific peptidase 43)
- RNF216 (ring finger protein 216)
- DBNL (drebrin like)
- LRP8 (LDL receptor related protein 8)
- ZNF304 (zinc finger protein 304)
- GPRC5B (G protein-coupled receptor class C group 5 member B)
- SELENOI (selenoprotein I)
- PACC1 (proton activated chloride channel 1)
- ZNF724 (zinc finger protein 724)
- NAV3 (neuron navigator 3)
- CBR1 (carbonyl reductase 1)
- METRNL (meteorin like, glial cell differentiation regulator)
- RND3 (Rho family GTPase 3)
- MAFG (MAF bZIP transcription factor G)
- NAV2 (neuron navigator 2)
- DNLZ (DNL-type zinc finger)
- B9D1 (B9 domain containing 1)
- EPHX1 (epoxide hydrolase 1)
- TUBE1 (tubulin epsilon 1)
- ADM (adrenomedullin)
- PSAT1 (phosphoserine aminotransferase 1)
- GPAT3 (glycerol-3-phosphate acyltransferase 3)
- CLU (clusterin)
- GRB10 (growth factor receptor bound protein 10)
- PIP5K1A (phosphatidylinositol-4-phosphate 5-kinase type 1 alpha)
- GPT2 (glutamic--pyruvic transaminase 2)
- UCK1 (uridine-cytidine kinase 1)
- CEBPB (CCAAT enhancer binding protein beta)
- SLC39A3 (solute carrier family 39 member 3)
- ACTN2 (actinin alpha 2)
- COX16 (cytochrome c oxidase assembly factor COX16)
- FECH (ferrochelatase)
- HDAC4 (histone deacetylase 4)
- RUBCN (rubicon autophagy regulator)
- AIFM2 (AIF family member 2, ferroptosis suppressor)
- OIP5 (Opa interacting protein 5)
- SDCCAG8 (SHH signaling and ciliogenesis regulator SDCCAG8)
- SEL1L3 (SEL1L family member 3)
- ZNF114 (zinc finger protein 114)
- ZNF652 (zinc finger protein 652)
- CREBZF (CREB/ATF bZIP transcription factor)
- IVNS1ABP (influenza virus NS1A binding protein)
- EVA1C (eva-1 homolog C)
- ABCC3 (ATP binding cassette subfamily C member 3)
- C12orf60 (chromosome 12 open reading frame 60)
- ASNSD1 (asparagine synthetase domain containing 1)
- CEBPA (CCAAT enhancer binding protein alpha)

Low expression (100):
- ATP6V1F (ATPase H+ transporting V1 subunit F)
- ADPRH (ADP-ribosylarginine hydrolase)
- FGG (fibrinogen gamma chain)
- CNTLN (centlein)
- TDRD9 (tudor domain containing 9)
- TRIM29 (tripartite motif containing 29)
- PIK3C2B (phosphatidylinositol-4-phosphate 3-kinase catalytic subunit type 2 beta)
- FAM219A (family with sequence similarity 219 member A)
- NTN1 (netrin 1)
- MISP3 (MISP family member 3)
- TNFRSF10D (TNF receptor superfamily member 10d)
- LRP1 (LDL receptor related protein 1)
- KMT2B (lysine methyltransferase 2B)
- ADCY9 (adenylate cyclase 9)
- GJB3 (gap junction protein beta 3)
- CNNM1 (cyclin and CBS domain divalent metal cation transport mediator 1)
- S100A2 (S100 calcium binding protein A2)
- PTPRB (protein tyrosine phosphatase receptor type B)
- ETV5 (ETS variant transcription factor 5)
- HAS3 (hyaluronan synthase 3)
- SET (SET nuclear proto-oncogene)
- KPTN (kaptin, actin binding protein)
- KDF1 (keratinocyte differentiation factor 1)
- PYGM (glycogen phosphorylase, muscle associated)
- UQCRH (ubiquinol-cytochrome c reductase hinge protein)
- SLC9A1 (solute carrier family 9 member A1)
- LRP12 (LDL receptor related protein 12)
- TRIAP1 (TP53 regulated inhibitor of apoptosis 1)
- LAMC2 (laminin subunit gamma 2)
- TAF1D (TATA-box binding protein associated factor, RNA polymerase I subunit D)
- TMSB10 (thymosin beta 10)
- LRIG3 (leucine rich repeats and immunoglobulin like domains 3)
- ZNF160 (zinc finger protein 160)
- NGFR (nerve growth factor receptor)
- MT1F (metallothionein 1F)
- DCHS1 (dachsous cadherin-related 1)
- KITLG (KIT ligand)
- HBA1 (hemoglobin subunit alpha 1)
- KSR2 (kinase suppressor of ras 2)
- NAA80 (N-alpha-acetyltransferase 80, NatH catalytic subunit)
- WIPI1 (WD repeat domain, phosphoinositide interacting 1)
- PCMTD1 (protein-L-isoaspartate (D-aspartate) O-methyltransferase domain containing 1)
- SLC26A11 (solute carrier family 26 member 11)
- DCAF16 (DDB1 and CUL4 associated factor 16)
- MBP (myelin basic protein)
- MCL1 (MCL1 apoptosis regulator, BCL2 family member)
- OGG1 (8-oxoguanine DNA glycosylase)
- PCSK9 (proprotein convertase subtilisin/kexin type 9)
- GRAMD2B (GRAM domain containing 2B)
- TANK (TRAF family member associated NFKB activator)
- GNPTG (N-acetylglucosamine-1-phosphate transferase subunit gamma)
- SGSM1 (small G protein signaling modulator 1)
- MT2A (metallothionein 2A)
- C6orf132 (chromosome 6 open reading frame 132)
- DNAH1 (dynein axonemal heavy chain 1)
- BANF1 (barrier to autointegration nuclear assembly factor 1)
- TMEM200A (transmembrane protein 200A)
- H1-6 (H1.6 linker histone, cluster member)
- TNFRSF10B (TNF receptor superfamily member 10b)
- NR4A1 (nuclear receptor subfamily 4 group A member 1)
- DOHH (deoxyhypusine hydroxylase)
- TMT1A (thiol methyltransferase 1A)
- CELSR1 (cadherin EGF LAG seven-pass G-type receptor 1)
- CTHRC1 (collagen triple helix repeat containing 1)
- FBXL2 (F-box and leucine rich repeat protein 2)
- WNT16 (Wnt family member 16)
- RNF181 (ring finger protein 181)
- MSANTD4 (Myb/SANT DNA binding domain containing 4 with coiled-coils)
- GFOD1 (Gfo/Idh/MocA-like oxidoreductase domain containing 1)
- COA4 (cytochrome c oxidase assembly factor 4 homolog)
- ETV6 (ETS variant transcription factor 6)
- ANKRD10 (ankyrin repeat domain 10)
- CALM2 (calmodulin 2)
- PCDH1 (protocadherin 1)
- MPV17 (mitochondrial inner membrane protein MPV17)
- TMEM59 (transmembrane protein 59)
- S100A6 (S100 calcium binding protein A6)
- ANTXR1 (ANTXR cell adhesion molecule 1)
- LTBP3 (latent transforming growth factor beta binding protein 3)
- STARD3NL (STARD3 N-terminal like)
- RNF115 (ring finger protein 115)
- MFGE8 (milk fat globule EGF and factor V/VIII domain containing)
- CYP1A1 (cytochrome P450 family 1 subfamily A member 1)
- ATXN7L2 (ataxin 7 like 2)
- ZNF14 (zinc finger protein 14)
- NAA38 (N-alpha-acetyltransferase 38, NatC auxiliary subunit)
- MT1X (metallothionein 1X)
- TTN (titin)
- HMGCR (3-hydroxy-3-methylglutaryl-CoA reductase)
- UBAP1 (ubiquitin associated protein 1)
- ATP5PF (ATP synthase peripheral stalk subunit F6)
- GEM (GTP binding protein overexpressed in skeletal muscle)
- ACSM3 (acyl-CoA synthetase medium chain family member 3)
- MAN2A2 (mannosidase alpha class 2A member 2)
- FHIT (fragile histidine triad diadenosine triphosphatase)
- WWC3 (WWC family member 3)
- CYP51A1 (cytochrome P450 family 51 subfamily A member 1)
- FAT3 (FAT atypical cadherin 3)
- CST6 (cystatin E/M)
- CCDC66 (coiled-coil domain containing 66)

Link: https://pubchem.ncbi.nlm.nih.gov/compound/3295
